Organism: Homo sapiens
Source: Enrichr library LINCS L1000 Chem Pert Consensus Sigs
Set type: genes differentially expressed after treatment with a drug or compound
Resource: https://maayanlab.cloud/sigcom-lincs/#/Download

Up-regulated or higher (245):
ACD, ACSL5, ADGRF5, ADGRG2, ADIRF, AIM2, ALCAM, ANK3, ANOS1, ANXA1, APOLD1, AQP3, ARC, ARHGAP5, ARHGEF3, ASAP2, ASNS, BCAT1, BGN, BHLHE41, BTG3, CALM3, CASP10, CBR3, CCN1,
CCNB1, CCNC, CD200, CD300A, CD48, CD93, CDH6, CDKN3, CEACAM5, CEMIP, CEP55, CGRRF1, CKS1B, CNIH1, COL11A1, COL4A2, COL9A3, COXFA4L2, CPT1A, CR2, CRIP1, CRIP2, CSTA, CXADR, CXCL10,
CXCL11, CXCL14, CYCS, CYP1A1, DERA, DKK1, DLGAP5, DPY19L1, DYNLT3, EIF5B, ELK3, EMX2, EPYC, ERG, EXO1, F2R, F2RL1, FAR2, FGL2, FXYD5, FZD6, GAD1, GALNT3, GCH1, GGCT,
GIMAP6, GLIPR1, GMFB, GNAI1, GNAI2, GNG11, GPA33, GSTA4, GUCY1A1, GZMB, HEATR1, HERC5, HERC6, HLA-DOB, HLA-DPB1, HOXB7, HOXC6, HOXD10, ICAM2, ID1, IFI27, IFI44, IFI44L, IFI6, IFIH1,
IFIT1, IFIT3, IL13RA2, IL15, IL1RAP, ISG15, ISG20, ITGA6, ITM2C, KLK5, KRT13, KRT18, KRT7, LAMP3, LAMP5, LAPTM4B, LIMS1, LRP4, LSM5, LY6E, LYZ, LZTFL1, MAGEA12, MAGEA4, MALL,
MAP7, MCAM, MELK, METTL4, MID1, MKKS, MMP1, MMP10, MMP13, MNAT1, MPZL2, MSLN, MX1, NAT1, NEDD9, NELL2, NFE2L3, NGRN, NRGN, NTRK2, NXN, OAS2, OAS3, ODC1, OIP5,
PAK6, PARP2, PDE10A, PDZD2, PELO, PF4, PIGK, PIR, PKP2, PLAC8, PLN, PMM2, PNOC, PON2, POSTN, PPBP, PPP1R2, PPP3CA, PRDX4, PRIM1, PRR15L, PSMA2, PSMA3, PSMA6, PSMF1,
PTGS2, PTH2R, PTK2, PTTG1, PXMP2, RADX, RAPGEF5, RCN2, RFC5, RFX5, RPIA, RPP40, RSAD2, RTN1, RTP4, SAMHD1, SELL, SERPINA1, SERPINI1, SFRP4, SH3TC1, SH3YL1, SHC1, SLC27A2, SLCO2A1,
SLCO3A1, SNX10, SPC25, SPEN, SQOR, ST6GALNAC5, STEAP1, STN1, SYBU, SYNE2, SYT1, TACC2, TAP1, TBXA2R, TEAD4, TES, TFAP2C, TFPI2, TFRC, TGFA, THAP10, THAP11, THBD, TMSB15A, TMT1A,
TNFRSF11B, TNFSF10, TPK1, TRIM14, TRIM2, TRIP13, TSPAN13, TTLL7, TXN, TXNDC15, TXNDC9, UBE2E3, USP1, USP18, UTP6, UXS1, VANGL1, WDR12, YTHDF1, ZYX

Down-regulated or lower (246):
MS4A3, TREM1, ZIC1, IGFBP1, PLTP, ENO3, CDK11A, MPP1, EHMT2, SOBP, CAP2, PHYH, COL4A5, SMARCA1, EREG, PRAME, PCYOX1, CTSG, ZNF91, F13A1, ASPH, SCGB1D2, GRB14, TTC3, GLUL,
CDH1, ADAMTS5, CUEDC1, RHOBTB3, P2RX4, PLIN2, SLC14A1, SPIN1, ZNF117, PER2, CES1, RAB11FIP1, QSOX1, COL1A2, FERMT2, PIM1, SLC2A10, DCHS1, SLC4A1, CAPN3, MAN1C1, LGALS8, ARMCX1, ZNF43, TUBA4A,
G0S2, EFHD1, CD19, NRIP3, ZNF331, ADA, MDM2, COCH, AK4, CHST2, CP, DLK1, LTF, CAMK2N1, FXYD2, SST, RNF167, HNMT, FZD2, PLXNB1, SERPING1, DCN, ZNF586, RASGRP1, GPX3,
SRC, SERPINF1, ZNF83, PTX3, MRC2, TF, KANK2, PLAGL1, MPO, EZR, RNASE1, GALNT7, DDX3Y, PRKAR2B, GHR, CTSZ, ACSL1, AMT, KDM5D, INAVA, ARG1, RRP1B, MS4A1, SLIT2, ABL1,
HMG20B, TPCN1, TFF3, ARMCX2, CPA3, C5, CPS1, FKBP1B, CD84, PLPP3, COL18A1, AOC1, MED1, OBSL1, PHACTR2, ETV1, GPRC5B, PEG3, TACSTD2, NAV3, SELENOP, DYNC1LI2, ALAD, WASL, LCN2,
ENC1, CDC20, WSB1, ACTB, CD22, FN1, MSRA, CRISP3, PDGFRA, EIF1AY, GABARAPL1, TCN1, HPGD, EIF4G1, HP, ABAT, PGGHG, RBPJ, AHNAK2, RSRP1, MINK1, TLE4, EFNB2, PFKM, BASP1,
CDK5RAP3, PHLDA1, NTS, C1S, HACD3, RGS13, AMPD3, DRAM1, GATM, EPS8L2, FBLN1, FLNC, RAB27A, BHMT2, FHOD3, ETFB, MXRA8, CYP2E1, MITF, COL6A1, ORM1, CA2, RAB14, SLC4A4, QPRT,
CASD1, MGLL, CITED2, KLHL41, ETS1, STC2, HTRA1, HAL, FBXO11, NFAT5, NT5C2, PCCA, IVNS1ABP, OLFML3, SLC2A3, TXNIP, TSC22D2, TFF1, TTC39A, TMC5, AHSP, MFHAS1, CDKN2AIP, RRAGD, INHBB,
TUBB2A, TNNT1, ABCA8, CASP3, AMIGO2, PRG2, MLPH, PFKFB3, RTL8C, CD209, COL6A2, ZNF692, ENPP2, LEPR, COLEC12, NR4A3, BEX1, TBC1D16, ABCC3, CD81, SOD2, FAXDC2, RTN2, RGCC, KLK11,
CPM, OGDHL, CFD, HMBS, PEG10, LGALS1, PTCH1, ZSWIM8, STAT6, PCOLCE, EIF5A, SLC16A6, GPM6B, NRCAM, FTH1, CASP2, AFP, CRP, CCNL2, LBP, ATP2B2

Set: SA-1480001
